# CPC015 MCF7 24H-suloctidil-10.0

Organism: Homo sapiens
Source: Enrichr library LINCS L1000 Chem Pert
Set type: genes differentially expressed after treatment with a drug or compound
Resource: https://clue.io/

Up-regulated or higher (207):
AKR1C2 CLDN7 ASRGL1 BET1 ATP2B1 CTNNAL1 CEP83 H2BC21 ATXN10 ESR1 ASMTL CRCP EP400 FOXF1 FBXL12 FGF5 DCTD BHLHE40 MPIG6B DPM2 ACTG1 TRAPPC3 ARHGAP12 PSRC1 ADAMTS7
AKR7A2 C11orf71 ATRAID CDH3 CAV2 PTK2B UTP14A FUS PLCE1 ADAM11 ARHGEF3 USP14 ADH5 CYLD ATP2C1 EPN2 DCAF10 CDC40 FBXL6 FERMT2 PNLIPRP2 EPPK1 DHRS7 FOXE1 FDFT1
MAU2 PNP ELAVL1 CFH GUF1 DNMT3L CRTC3 FAM13B CACYBP PPARG PROS1 CDH15 SH3BP5 HEBP1 GCFC2 RAC2 LOXL1 EIF4E BAHCC1 LOX CBLL1 COX16 FOXC2 ARID5B RNF34
ZWINT SLC25A13 FSCN1 CD209 CCL25 GTF2H2B BACE1 CTBP2 FGF21 CLN8 DAG1 RPA2 ETV2 CHRNA9 DICER1 CRAT AMZ2 ZWILCH HMX1 HNRNPAB CACNG5 FOXRED2 CREB1 CARMIL1 FCAR
REG1CP KLHL21 RAP1GAP CENPI CACNA1D MBNL1 SLC27A3 CALM3 UBQLN2 LMO4 MAP2K5 APOE FAIM C5 PRKAG2 ADCY2 PDLIM1 INVS CHMP1B CAV3 TLCD3A PAX4 CRY2 FERRY3 OTOF
HLF VCAM1 CNPY2 CRBN VWA7 SORBS3 BTF3P11 CYB5A HNF4G ENTPD1 CALU TBC1D1 CDC20 CPD SYK AMACR TKFC CCDC144A HOMER2 DPT CCKAR MVB12B ENSA HSD17B11 HDAC6
BCR ABHD2 TAF1A PLS1 DLGAP4 CA4 PMM2 GPR107 AASS AHR CAPN10 AKR1B1 GDI2 KAT7 CFLAR UGCG DAZAP2 SYNGR3 CLPX FAM50A HERC6 ACP1 DTL APBB2 SMNDC1
EPHA3 MISP COLGALT2 BIRC2 UNC93B1 PRCP APEH CCR9 CPNE6 SDHAF3 PRY CACNG4 ZC3H7B RAD50 AP2S1 AGO2 JPT2 FKSG49 CCDC106 ADCYAP1 HBEGF ATP11B BIK PKP3 ERLIN1
CEP76 CKB LAP3 CDHR1 CA14 KHDRBS3 DAP

Down-regulated or lower (142):
- CAPNS1 (calpain small subunit 1)
- COCH (cochlin)
- MLLT11 (MLLT11 transcription factor 7 cofactor)
- ANKHD1 (ankyrin repeat and KH domain containing 1)
- NRTN (neurturin)
- CHD9 (chromodomain helicase DNA binding protein 9)
- NRP1 (neuropilin 1)
- WSB2 (WD repeat and SOCS box containing 2)
- FLAD1 (flavin adenine dinucleotide synthetase 1)
- COL4A6 (collagen type IV alpha 6 chain)
- DBN1 (drebrin 1)
- CXCL2 (C-X-C motif chemokine ligand 2)
- PAFAH1B3 (platelet activating factor acetylhydrolase 1b catalytic subunit 3)
- ANKLE2 (ankyrin repeat and LEM domain containing 2)
- TGFBR2 (transforming growth factor beta receptor 2)
- FXYD3 (FXYD domain containing ion transport regulator 3)
- ASB8 (ankyrin repeat and SOCS box containing 8)
- RETREG2 (reticulophagy regulator family member 2)
- CACNG1 (calcium voltage-gated channel auxiliary subunit gamma 1)
- TRAM2 (translocation associated membrane protein 2)
- CACNG2 (calcium voltage-gated channel auxiliary subunit gamma 2)
- PTPN21 (protein tyrosine phosphatase non-receptor type 21)
- ACRV1 (acrosomal vesicle protein 1)
- PRUNE1 (prune exopolyphosphatase 1)
- ASTN1 (astrotactin 1)
- DEGS1 (delta 4-desaturase, sphingolipid 1)
- ATP6V1D (ATPase H+ transporting V1 subunit D)
- CDC14A (cell division cycle 14A)
- UBE2L6 (ubiquitin conjugating enzyme E2 L6)
- EGFR (epidermal growth factor receptor)
- DLX4 (distal-less homeobox 4)
- ANKRD12 (ankyrin repeat domain 12)
- HNRNPC (heterogeneous nuclear ribonucleoprotein C)
- CHST3 (carbohydrate sulfotransferase 3)
- NIBAN1 (niban apoptosis regulator 1)
- ASNS (asparagine synthetase (glutamine-hydrolyzing))
- KIFBP (kinesin family binding protein)
- IKBKE (inhibitor of nuclear factor kappa B kinase subunit epsilon)
- DDX27 (DEAD-box helicase 27)
- ALAD (aminolevulinate dehydratase)
- CCT5 (chaperonin containing TCP1 subunit 5)
- ARMC8 (armadillo repeat containing 8)
- HADHA (hydroxyacyl-CoA dehydrogenase trifunctional multienzyme complex subunit alpha)
- ZDHHC6 (zDHHC palmitoyltransferase 6)
- USP7 (ubiquitin specific peptidase 7)
- MYDGF (myeloid derived growth factor)
- CDHR5 (cadherin related family member 5)
- ILF2 (interleukin enhancer binding factor 2)
- AGER (advanced glycosylation end-product specific receptor)
- FBRS (fibrosin)
- AKAP17A (A-kinase anchoring protein 17A)
- FLJ11292
- PLXND1 (plexin D1)
- ASB1 (ankyrin repeat and SOCS box containing 1)
- FZD7 (frizzled class receptor 7)
- BABAM2 (BRISC and BRCA1 A complex member 2)
- ARIH2 (ariadne RBR E3 ubiquitin protein ligase 2)
- PHGDH (phosphoglycerate dehydrogenase)
- WNT7A (Wnt family member 7A)
- LSR (lipolysis stimulated lipoprotein receptor)
- CAPRIN2 (caprin family member 2)
- AMD1 (adenosylmethionine decarboxylase 1)
- GPX7 (glutathione peroxidase 7)
- FZD9 (frizzled class receptor 9)
- ZC2HC1C (zinc finger C2HC-type containing 1C)
- CCL22 (C-C motif chemokine ligand 22)
- TIMM17B (translocase of inner mitochondrial membrane 17B)
- ACTB (actin beta)
- ERN1 (endoplasmic reticulum to nucleus signaling 1)
- JMJD6 (jumonji domain containing 6, arginine demethylase and lysine hydroxylase)
- LINC01565 (long independently transcribed non-coding RNA 1565)
- CNOT4 (CCR4-NOT transcription complex subunit 4)
- LAGE3 (L antigen family member 3)
- H2AC6 (H2A clustered histone 6)
- AFF1 (ALF transcription elongation factor 1)
- ATP6V1A (ATPase H+ transporting V1 subunit A)
- SATB1 (SATB homeobox 1)
- CMPK1 (cytidine/uridine monophosphate kinase 1)
- SACK1E (scaffolding CK1 anchoring protein E)
- RETREG1 (reticulophagy regulator 1)
- APPBP2 (amyloid beta precursor protein binding protein 2)
- ATP8B4 (ATPase phospholipid transporting 8B4 (putative))
- DAXX (death domain associated protein)
- ST3GAL5 (ST3 beta-galactoside alpha-2,3-sialyltransferase 5)
- HADHB (hydroxyacyl-CoA dehydrogenase trifunctional multienzyme complex subunit beta)
- DCAKD (dephospho-CoA kinase domain containing)
- CETP (cholesteryl ester transfer protein)
- STAT5B (signal transducer and activator of transcription 5B)
- CLSTN1 (calsyntenin 1)
- COX5B (cytochrome c oxidase subunit 5B)
- GML (glycosylphosphatidylinositol anchored molecule like)
- MOG (myelin oligodendrocyte glycoprotein)
- REEP4 (receptor accessory protein 4)
- DYNLL1 (dynein light chain LC8-type 1)
- BCL6 (BCL6 transcription repressor)
- DLK2 (delta like non-canonical Notch ligand 2)
- DUSP4 (dual specificity phosphatase 4)
- FKBP14 (FKBP prolyl isomerase 14)
- GAS7 (growth arrest specific 7)
- GUCY1A2 (guanylate cyclase 1 soluble subunit alpha 2)
- ADAM3A (ADAM metallopeptidase domain 3A (pseudogene))
- CASK (calcium/calmodulin dependent serine protein kinase)
- MBTPS1 (membrane bound transcription factor peptidase, site 1)
- FRAT2 (FRAT regulator of Wnt signaling pathway 2)
- ISL1 (ISL LIM homeobox 1)
- BCAR3 (BCAR3 adaptor protein, NSP family member)
- ARL1 (ARF like GTPase 1)
- H2AC4 (H2A clustered histone 4)
- GABPB1 (GA binding protein transcription factor subunit beta 1)
- CNGB3 (cyclic nucleotide gated channel subunit beta 3)
- ADAM5 (ADAM metallopeptidase domain 5 (pseudogene))
- EED (embryonic ectoderm development)
- GFI1B (growth factor independent 1B transcriptional repressor)
- ADGRE3 (adhesion G protein-coupled receptor E3)
- PTPRC (protein tyrosine phosphatase receptor type C)
- CYP1A1 (cytochrome P450 family 1 subfamily A member 1)
- AMH (anti-Mullerian hormone)
- DUSP3 (dual specificity phosphatase 3)
- CES3 (carboxylesterase 3)
- CPNE3 (copine 3)
- CYP2C9 (cytochrome P450 family 2 subfamily C member 9)
- CD47 (CD47 molecule)
- DTX3 (deltex E3 ubiquitin ligase 3)
- ADCY1 (adenylate cyclase 1)
- CDH18 (cadherin 18)
- CCDC33 (coiled-coil domain containing 33)
- ACTR5 (actin related protein 5)
- C2CD2 (C2 calcium dependent domain containing 2)
- APOA1 (apolipoprotein A1)
- ARSD (arylsulfatase D)
- GABRG2 (gamma-aminobutyric acid type A receptor subunit gamma2)
- DDX19A (DEAD-box helicase 19A)
- DENND1B (DENN domain containing 1B)
- ADGRA2 (adhesion G protein-coupled receptor A2)
- COPB2 (coat protein complex I subunit beta 2)
- BBLN (bublin coiled coil protein)
- AGGF1 (angiogenic factor with G-patch and FHA domains 1)
- ANXA3 (annexin A3)
- KIF14 (kinesin family member 14)
- APP (amyloid beta precursor protein)
- FOLH1 (folate hydrolase 1)
- CDC16 (cell division cycle 16)
